# CPC014 MCF7 6H-km 00927-10.0

Organism: Homo sapiens
Source: Enrichr library LINCS L1000 Chem Pert
Set type: genes differentially expressed after treatment with a drug or compound
Resource: https://clue.io/

Up-regulated or higher (96):
ZC3H7B, KIR3DL1, PLPBP, ALAS1, HIGD2A, PAGR1, ABCC8, CEP72, AKR1C3, NCR3, ANGPTL2, KCNQ2, ACOX3, MIA2, NRG1, ENSA, BIRC2, PDE4A, CCDC144A, CPNE6, PATJ, AGRN, CCNA2, APBB2, C10orf95,
NUBP2, AP1S1, COPS7B, GHR, ASIP, BICC1, KCNA2, DNAH3, NBR1, PLS1, GTF2H3, CFH, PRPF18, COL18A1, CCKBR, BAP1, ADAM20, ARHGAP22, DENR, CCND2, AVP, ETV2, CACNA1D, BEST2, LIMCH1,
CGREF1, HERC6, KIF3B, NOTCH1, OGFRL1, MPIG6B, PPP6R1, CCNA1, SLC17A7, CRISP1, LHCGR, ZNF586, PPP2R2D, VWA7, TEDC2, CD3E, ARHGAP19, CRH, KCNF1, DAPK1, PPP3CB, DBH, MAP2K2, CLU, CCT6A,
DST, ABR, PNLIPRP2, GNAI2, KCNK7, DICER1, COL1A1, HIGD1B, TANK, BAX, ATP6V0E1, HAB1, JMJD7, CEP68, RAB3GAP2, CAPN10, MEIS3P1, MTMR7, CH25H, CXCL11, ACOT9

Down-regulated or lower (85):
AASDHPPT ACTR5 ADD3 ADGRG3 AGK ALDOC ALX3 ARIH2 ARPC5 ASF1A ASGR1 ATP2A3 ATP2C1 B3GNT1 BMP4 CADM4 CALML3 CAPZB CCHCR1 CD3G CGA CHD3 CISD1 CMKLR1 CSGALNACT2
CSPG5 CTNND1 CYP1A1 DAXX DBP DDT DKK3 DKK4 DMAC2L DNAI2 ELAVL1 ELF5 EPHA3 FAM184A FBXO11 FCER2 FERMT2 FHL2 FOXM1 GABRR2 GNPAT GNPDA1 GPR161 HIF1AN HINT1
HLA-DMA HLA-DRA HNRNPDL HOOK1 HRH3 IGF2R KCNK5 LINC01565 LSM14A METRN MNAT1 NALF2 NOSIP NQO2 NUP93 NUSAP1 PCM1 PHGDH PLXNA1 PRR15L RAB3GAP1 RFX5 RPL18 RPN1 SLC3A2
SMNDC1 SSTR3 STAT5B TCERG1 TMCO1 TRAPPC6A TSPAN3 TUBB6 USP14 YRDC
